Organism: Homo sapiens
Source: Harmonizome dataset CMAP Signatures of Differentially Expressed Genes for Small Molecules
Set type: small molecule perturbation
Association: gene-small molecule associations by differential expression of gene following small molecule perturbation
Measurement: gene expression by microarray

Increased expression (99):
- MAGOH2P (mago homolog 2, pseudogene)
- CDK1 (cyclin dependent kinase 1)
- CRCP (CGRP receptor component)
- GMEB1 (glucocorticoid modulatory element binding protein 1)
- SIGLEC7 (sialic acid binding Ig like lectin 7)
- KLHL23 (kelch like family member 23)
- RIPK2 (receptor interacting serine/threonine kinase 2)
- MYT1 (myelin transcription factor 1)
- APBA2 (amyloid beta precursor protein binding family A member 2)
- ANP32A (acidic nuclear phosphoprotein 32 family member A)
- TRAC (T cell receptor alpha constant)
- RP2 (RP2 activator of ARL3 GTPase)
- RAD17 (RAD17 checkpoint clamp loader component)
- TRIM9 (tripartite motif containing 9)
- PIP4K2B (phosphatidylinositol-5-phosphate 4-kinase type 2 beta)
- BCL2L14 (BCL2 like 14)
- TERF1 (telomeric repeat binding factor 1)
- KLHL22 (kelch like family member 22)
- SRD5A1 (steroid 5 alpha-reductase 1)
- CREBZF (CREB/ATF bZIP transcription factor)
- ABHD3 (abhydrolase domain containing 3, phospholipase)
- SCYL3 (SCY1 like pseudokinase 3)
- PLSCR1 (phospholipid scramblase 1)
- SEC24A (SEC24 homolog A, COPII component)
- INPP5K (inositol polyphosphate-5-phosphatase K)
- CR1 (complement C3b/C4b receptor 1 (Knops blood group))
- DNAAF2 (dynein axonemal assembly factor 2)
- RPS2 (ribosomal protein S2)
- RNF41 (ring finger protein 41)
- TBC1D4 (TBC1 domain family member 4)
- PELP1 (proline, glutamate and leucine rich protein 1)
- EIF4E (eukaryotic translation initiation factor 4E)
- DDX31 (DEAD-box helicase 31)
- SEZ6L (seizure related 6 homolog like)
- ARFRP1 (ARF related protein 1)
- PIGK (phosphatidylinositol glycan anchor biosynthesis class K)
- TCTN2 (tectonic family member 2)
- MANEA (mannosidase endo-alpha)
- LGALS3BP (galectin 3 binding protein)
- RPL7 (ribosomal protein L7)
- KRIT1 (KRIT1 ankyrin repeat containing)
- TNFRSF21 (TNF receptor superfamily member 21)
- DYNC1LI1 (dynein cytoplasmic 1 light intermediate chain 1)
- CES2 (carboxylesterase 2)
- SDHAF3 (succinate dehydrogenase complex assembly factor 3)
- IVD (isovaleryl-CoA dehydrogenase)
- CCNT1 (cyclin T1)
- SH3GL1 (SH3 domain containing GRB2 like 1, endophilin A2)
- CCDC40 (coiled-coil domain 40 molecular ruler complex subunit)
- UBQLN4 (ubiquilin 4)
- CPOX (coproporphyrinogen oxidase)
- WSB1 (WD repeat and SOCS box containing 1)
- AP1AR (adaptor related protein complex 1 associated regulatory protein)
- SRSF11 (serine and arginine rich splicing factor 11)
- N4BP2L2 (NEDD4 binding protein 2 like 2)
- CNTFR (ciliary neurotrophic factor receptor)
- ATP9B (ATPase phospholipid transporting 9B)
- ELMO2 (engulfment and cell motility 2)
- SLC35A3 (solute carrier family 35 member A3)
- G3BP1 (G3BP stress granule assembly factor 1)
- GNG3 (G protein subunit gamma 3)
- CANT1 (calcium activated nucleotidase 1)
- CALR (calreticulin)
- MRTFB (myocardin related transcription factor B)
- EGR3 (early growth response 3)
- IFIT1 (interferon induced protein with tetratricopeptide repeats 1)
- HFE (homeostatic iron regulator)
- ELOVL6 (ELOVL fatty acid elongase 6)
- SEC23B (SEC23 homolog B, COPII component)
- THUMPD1 (THUMP domain 1 NAT10 acetyltransferase adaptor)
- PDZD8 (PDZ domain containing 8)
- AAAS (aladin WD repeat nucleoporin)
- SIAH1 (siah E3 ubiquitin protein ligase 1)
- CYP2A6 (cytochrome P450 family 2 subfamily A member 6)
- TMEM127 (transmembrane protein 127)
- PRKAR2B (protein kinase cAMP-dependent type II regulatory subunit beta)
- SMG1 (SMG1 nonsense mediated mRNA decay associated PI3K related kinase)
- PLEK2 (pleckstrin 2)
- BMAL1 (basic helix-loop-helix ARNT like 1)
- BCL7C (BAF chromatin remodeling complex subunit BCL7C)
- CUL5 (cullin 5)
- CCR1 (C-C motif chemokine receptor 1)
- KLHL20 (kelch like family member 20)
- ITGA2B (integrin subunit alpha 2b)
- PIK3IP1 (phosphoinositide-3-kinase interacting protein 1)
- RECQL4 (RecQ like helicase 4)
- RORC (RAR related orphan receptor C)
- NEFH (neurofilament heavy chain)
- PPP2R5C (protein phosphatase 2 regulatory subunit B'gamma)
- RNPS1 (RNA binding protein with serine rich domain 1)
- TDRD3 (tudor domain containing 3)
- ERF (ETS2 repressor factor)
- SPN (sialophorin)
- GSTA1 (glutathione S-transferase alpha 1)
- TSPYL2 (TSPY like 2)
- CNNM2 (cyclin and CBS domain divalent metal cation transport mediator 2)
- ZNF771 (zinc finger protein 771)
- KCNJ3 (potassium inwardly rectifying channel subfamily J member 3)
- ERP44 (endoplasmic reticulum protein 44)

Decreased expression (99):
- ABHD18 (abhydrolase domain containing 18)
- ACTR8 (actin related protein 8)
- ADGRA3 (adhesion G protein-coupled receptor A3)
- ADM (adrenomedullin)
- AMT (aminomethyltransferase)
- ATF3 (activating transcription factor 3)
- BAHCC1 (BAH domain and coiled-coil containing 1)
- BCL7B (BAF chromatin remodeling complex subunit BCL7B)
- BMS1 (BMS1 ribosome biogenesis factor)
- BRD9 (bromodomain containing 9)
- C1GALT1C1 (C1GALT1 specific chaperone 1)
- C2CD2 (C2 calcium dependent domain containing 2)
- CARHSP1 (calcium regulated heat stable protein 1)
- CCDC47 (coiled-coil domain containing 47)
- CCDC9 (coiled-coil domain containing 9)
- CCL2 (C-C motif chemokine ligand 2)
- CDK9 (cyclin dependent kinase 9)
- CDKN1A (cyclin dependent kinase inhibitor 1A)
- CDT1 (chromatin licensing and DNA replication factor 1)
- CEBPA (CCAAT enhancer binding protein alpha)
- CEND1 (cell cycle exit and neuronal differentiation 1)
- CEP85 (centrosomal protein 85)
- CHAF1B (chromatin assembly factor 1 subunit B)
- CKB (creatine kinase B)
- CLPB (ClpB family mitochondrial disaggregase)
- CLTCL1 (clathrin heavy chain like 1)
- DET1 (DET1 partner of COP1 E3 ubiquitin ligase)
- DNAJC7 (DnaJ heat shock protein family (Hsp40) member C7)
- DUSP22 (dual specificity phosphatase 22)
- EXO1 (exonuclease 1)
- EXOSC10 (exosome component 10)
- FBXL14 (F-box and leucine rich repeat protein 14)
- GALNT11 (polypeptide N-acetylgalactosaminyltransferase 11)
- GINS4 (GINS complex subunit 4)
- GUSBP3 (GUSB pseudogene 3)
- HAGH (hydroxyacylglutathione hydrolase)
- HMGB3P1 (high mobility group box 3 pseudogene 1)
- IGFLR1 (IGF like family receptor 1)
- KCTD20 (potassium channel tetramerization domain containing 20)
- KRT38 (keratin 38)
- LPCAT1 (lysophosphatidylcholine acyltransferase 1)
- MAGOHB (mago homolog B, exon junction complex subunit)
- MAN2A1 (mannosidase alpha class 2A member 1)
- MAP1S (microtubule associated protein 1S)
- MLC1 (modulator of VRAC current 1)
- MLLT11 (MLLT11 transcription factor 7 cofactor)
- MYBBP1A (MYB binding protein 1a)
- MYO19 (myosin XIX)
- NECAP1 (NECAP endocytosis associated 1)
- NFKBIA (NFKB inhibitor alpha)
- NFS1 (NFS1 cysteine desulfurase)
- NOD1 (nucleotide binding oligomerization domain containing 1)
- NOTCH1 (notch receptor 1)
- OGDH (oxoglutarate dehydrogenase)
- OR1D2 (olfactory receptor family 1 subfamily D member 2)
- OR6A2 (olfactory receptor family 6 subfamily A member 2)
- OSGEPL1 (O-sialoglycoprotein endopeptidase like 1)
- PES1 (pescadillo ribosomal biogenesis factor 1)
- PITPNM1 (phosphatidylinositol transfer protein membrane associated 1)
- PNRC1 (proline rich nuclear receptor coactivator 1)
- POTEKP (POTE ankyrin domain family member K, pseudogene)
- PPM1G (protein phosphatase, Mg2+/Mn2+ dependent 1G)
- PRKCD (protein kinase C delta)
- RAB8B (RAB8B, member RAS oncogene family)
- RAPGEF6 (Rap guanine nucleotide exchange factor 6)
- RBM47 (RNA binding motif protein 47)
- RFPL3 (ret finger protein like 3)
- RGS2 (regulator of G protein signaling 2)
- RNF125 (ring finger protein 125)
- RPL23AP32 (ribosomal protein L23a pseudogene 32)
- RWDD2B (RWD domain containing 2B)
- SCN10A (sodium voltage-gated channel alpha subunit 10)
- SCPEP1 (serine carboxypeptidase 1)
- SEMA4A (semaphorin 4A)
- SETD1B (SET domain containing 1B, histone lysine methyltransferase)
- SLC10A1 (solute carrier family 10 member 1)
- SLC28A3 (solute carrier family 28 member 3)
- SLC35C1 (solute carrier family 35 member C1)
- SLC35H1 (solute carrier family 35 member H1)
- SLC39A1 (solute carrier family 39 member 1)
- SLC7A7 (solute carrier family 7 member 7)
- SLPI (secretory leukocyte peptidase inhibitor)
- SPEF1 (sperm flagellar and cilia associated 1)
- SUV39H1 (SUV39H1 histone lysine methyltransferase)
- SUZ12P1 (SUZ12 pseudogene 1)
- TMEM14A (transmembrane protein 14A)
- TMEM230 (transmembrane protein 230)
- TMEM242 (transmembrane protein 242)
- TNKS2 (tankyrase 2)
- TRPM2 (transient receptor potential cation channel subfamily M member 2)
- VPS8 (VPS8 subunit of CORVET complex)
- WDR46 (WD repeat domain 46)
- ZDHHC7 (zDHHC palmitoyltransferase 7)
- ZFYVE16 (zinc finger FYVE-type containing 16)
- ZKSCAN3 (zinc finger with KRAB and SCAN domains 3)
- ZMYM3 (zinc finger MYM-type containing 3)
- ZNF282 (zinc finger protein 282)
- ZNF665 (zinc finger protein 665)
- ZNF839 (zinc finger protein 839)

Set: oxybutynin-1551
